Organism: Mus musculus
Source: Enrichr library Gene Perturbations from GEO
Set type: genes differentially expressed after knockdown, knockout, mutation or overexpression of the named gene
Resource: http://www.ncbi.nlm.nih.gov/geo/

Up-regulated or higher (252):
Aatk, Abhd8, Aco2, Acot7, Actg1, Actr3, Adcy2, Akap8l, Akr7a5, Aldoa, Aldoc, Anapc5, Anxa5, Ap1s1, Ap2a2, Apoe, App, Arf5, Arl2bp, Atf4, Atp1a1, Atp1b3, Atp6v0b, Atp6v0c, Atp6v0e2,
Atp9a, Bin1, Bmyc, Bsg, C1qc, Calm3, Capns1, Cdkn2d, Chpf, Ckb, Cldn5, Clptm1, Cox5b, Csnk1g2, Cst3, Cx3cl1, Cyc1, Cyp21a1, Dbndd2, Dctn1, Dhrsx, Dlg4, Dmtn, Dnm1, Dync1i1,
Eef1a1, Eef1a2, Egln2, Ehmt2, Entpd4, Fezf2, Fkbp8, Fscn1, Fth1, Ftl1-ps2, Gaa, Gabarapl1, Gdi2, Glrb, Gltp, Gm4983, Gnao1, Gnas, Gnl1, Gpr12, Gpr37l1, Grb2, Grcc10, Grin1, Grina,
Gstm1, Gtf2i, Hba-a1, Hba-a2, Hbb-b1, Hbb-b2, Hcfc1r1, Hgs, Hmgn1, Hopx, Hpcal1, Hspa8, Htra2, Ica1, Ift88, Igf2, Igf2bp2, Igsf8, Immt, Inpp4a, Irf2bp1, Bri3, Itpkb, Jagn1, Jph3,
Jtb, Kcnq2, Klc1, Klc2, Klk1b22, Lamp1, Lrp1, Lrrc59, Ly6h, Lypla2, Fez1, Mal, Mcrip1, Mettl9, Mfge8, Mir686, Mlf2, Mrpl30, Mt3, Psap, Mtpn, Myh14, Mypop, Nav2, Ncdn,
Ndn, Ndrg4, Ndufa7, Ndufa9, Ndufb2, Ndufs2, Ndufv1, Nicol1, Nnat, Nomo1, Nop53, Npdc1, Nsmf, Nudt3, Ociad1, Oxt, Pcdhga10, Pcsk1n, Pfkm, Pgam1, Pkig, Plk3, Pnkd, Polr2m, Ppp1r18,
Ppp1r21, Ppp3r1, Ppp6r3, Mbp, Prkar1b, Prkcsh, Psmd3, Psmd4, Ptms, Ptov1, Ptprn, Puf60, Qdpr, Rab11b, Rab4b, Rabac1, Rack1, Ralbp1, Ramp1, Rap1gap, Rap1gds1, Rbm42, Rgs14, Rnasek, Rnaset2a,
Rnf10, Rpl13, Rpl27a-ps4, Rpl3, Rpl37a, Rpl8, Rplp0, Rps10, Rps2, Rps6, Rraga, Sar1a, Saraf, Sdhc, Serpine2, Sgta, Slc22a17, Smarca4, Smdt1, Sncb, Snrpb, Snx3, Snx6, Spats2, Spop,
Sprr1b, Sprr2j-ps, Sptbn2, Sqstm1, Add1, Srp68, Srst, Ssrp1, Sst, Stmn3, Stmn4, Surf4, Syt5, Thra, Tkt, Tle5, Tmem160, Tmem191, Tomm34, Tpgs1, Tpi1, Tpt1, Trpc4ap, Tsc22d4, Tspan7,
Tspan9, Tspo, Tuba1a, Tuba1b, Tuba1c, Tubb2a, Tubb4a, Tubb5, Txnl4a, Uba1, Ubb, Ube4b, Uchl1, Uqcrc1, Uqcrq, Vamp2, Vps72, Vsnl1, Wbp2, Ybx1, Yipf3, Ypel3, Ywhab, Ywhaz, Zfp94,
Znhit1, Zwint

Down-regulated or lower (348):
Srsf5, Rps17, Tomm7, GM20341, Nr2f1, Rbm3, Ppid, Rsrp1, Atp5mj, Tcf4, Gng5, Rps11, Snrp1c-ps2, B2m, Cul3, Dennd5a, Taf9-ps, Stmn1, Jund, Slc6a1, Celf4, Hspa5, Atp6v1a, Map7d1, GM19558,
Sec61a2, Gstp1, Apod, Slmap, Id4, Ca8, Rpl6, Rps15a, Trappc2l, Plpp3, Sumo1, Cpe, Gps1, Olfm1, Rbbp7, Uqcrc2, Erdr1x, Hk1, Timp3, Zscan26, Snx10, Atp5c1-ps, Rpl23a, Dnaaf10, Rragc,
Ppp2cb, Pura, Tmx2, Mia2, Tubb3-ps1, Rpl7, Atp6v1g1, Romo1, Itfg1, Nrgn, Ppp3ca, Mpc2, Tspyl4, Atl2, Srp14, Gdi1, Scn1a, Ndfip1, Rps26, Psma2, Clu, Kalrn, Pptc7, Rundc3a, Ndufab1,
Rac1, Trim28, Pafah1b1, Mrps12, Calm1, Slc23a2, Srsf2, Eif2s3x, Serpini1, Zic1, Wdr82, Atp5pf, Ank1, Sft2d1, Strap, D430019H16Rik, Gnb2, Pdhb, Gja1, Psma7, Timm8b, Ahcyl1, Anln, Hacd3, Uqcrh,
Pdha1, Hsbp1, Rpl5, Gpd2, Atp5po, Fam120a, Unc5c, Glrx3, Eid1, Atp5f1e, Sf3b6, Akirin2, Ddit4, Snap47, Marcks, Camk2b, Zfand5, Mt1, Rhob, Dbp, Rmnd5a, Degs1, Hprt1, Nap1l2, Cyth2,
Ndufb3, Ssbp2, Dstn, Arpc3, Sdhaf1, Rnf13, Psmc6, Fdft1, Cmpk1, Txndc16, Ran, Smad4, Arf1, Foxo3, Ctnnd2, Lsm14b, Hspa1a, Gm11847, Vmp1, Rab12, Atp1a2, Snrpd2, H3f3b, Sez6, Gm6570,
Ubc, Slc3a2, Hspd1, Tmed7, Dipk2a, Tpp1, Rpl19, Rps7, Prdx3, Resp18, Map1lc3b, Uqcr11, Rps23, Btbd1, Foxg1, Prnp, Dynlrb1, Uqcrb, Rps27rt, Qki, Rps28, Pnrc2, Psat1, Tmem126a, Chgb,
Hmgcl, Nbr1, Rpl37, Atp5if1, Ctsl, Rab5a, Ndufb8, Txn1, Hnrnpk, Tmsb4x, Cox6a1, Sh3gl3, Pcbp1, Rad21, Stam, Kmt2e, Sdhd, Actb, Dock9, Eif1, Nop10, Trak1, Ndufc1, Dio2, Gspt1,
Serinc3, Emc10, Nptn, Dnaja1, Rufy3, Kcna1, Maged1, Fbxo9, Laptm4b, Cox7a2, Psmb2, Rbbp4, Snap25, Erh, Laptm4a, Glmp, Rplp1, Prdx1, Rin2, LOC674800, Arpc2, Mt2, Snrpe, Tomm70a, Rpl22l1,
Arglu1, Tbr1, Rpl21, Marchf6, Mef2d, Cstf2, Adipor2, Ttc3, Hint1, Acaa2, Ptp4a1, Fasn, Uhmk1, Hspe1, Zfr, Rpl36, Cntn1, Elob, Pla2g12a, Marchf5, R3hdm1, Selenof, Gsk3a, Rps16-ps2, Gk,
Azin1, Usp2, Nckap1, C78339, Csde1, Chchd10, Tmsb10, Capza2, Pcyox1, Psma3, Ptma, Arl5a, Zfp644, Cox17, Ss18l2, Sypl1, Atp5f1c, Nkiras1, Cops9, Pfn2, Ndufa5, Fyttd1, Ngef, Ndufb6, Hif1a,
Cyb5a, Cd47, Rps5, Clptm1l, Rnf11, Rpl27a, Napa, Ube2b, Sec61g, Itm2b, Cmip, Gng3, Rtn4, Pip4p2, Sgk1, Ank3, Rps27a, Septin7, Lsm7, Ppp2r5c, Cox7c, Sowaha, Cited2, Ttr, Rps3a1,
GM19491, Ap3d1, Mxd4, Pdcd4, Ankrd28, Astn1, Bhlhe40, Ctnnb1, Tbca, Spred2, Ndufb5, Fyn, Cltc, Cadps, Tnks2, G3bp2, Tro, Prkacb, Gpn1, Atox1, Uqcr10, Psma6, Ubl5, Morf4l1, Rab18,
Arfgap2, Thy1, Gm10221, Suclg1, Galnt1, Dynll1, Acyp1, Strn3, Oga, Ndufs1, Bud31, Tnrc6a, Slc32a1, Gm15772, Rpl34, Pcp4, Pum2, Atp6v1d, Ppia, Abcd3, Sod1, Hnrnph1, Slc12a2

Gene list: Chrna4 KD mouse GSE6614 sample 1724
Study: GSE6614
